Set: GSE65617_2_v_3_aire_mouse
Species: Mus musculus (genes given as human orthologs)
Database: Harmonizome dataset RummaGEO Gene Perturbation Signatures
Description: wt mtec hi wild type strain b6.129s2 airetm1.1doi/j thymus age 6 8 week old thymic epithelial cells vs ko ctec aire strain b6.129s2 airetm1.1doi/j thymus age 6 8 week old thymic epithelial cells (RummaGEO, )
Study: GSE65617
Link: https://rummageo.com/term-search?q=GSE65617
Set type: gene perturbation
Association: gene-gene perturbation associations by differential expression of genes across RNA-seq samples from NCBI GEO
Measurement: gene expression by RNA-seq

Increased expression (484):
JMY, SPAG9, ENPP5, COPZ2, LIX1L, ROCK2, SETD3, PHF20L1, ATMIN, CDIP1, ZNF704, ZFHX3, DST, GAMT, ETNK1, CDC42BPA, RABGAP1, STAT1, PRKCQ, ACVR2A, PAX9, SNCAIP, LIMCH1, ZNF608, WWC2,
SOX9, NACC2, SENP7, FKBP3, TMEM131L, LPAR1, UBQLN2, ADD1, SLC27A3, ZMYND11, PDLIM5, INTS6L, PDLIM1, COL6A2, TENM4, SDK1, ARHGEF10, KIAA1217, GSK3B, OLFML1, SLC1A4, CERS6, TRIP10, CBX6, WIPF2,
EIF4G3, ATP10A, TOR3A, DCAF8, ARMCX3, MOV10, PSAP, NDST1, GGPS1, GTF3C2, CCDC9B, DAPK1, GANC, CREB3L2, IRF9, GPC2, TULP3, MMP28, MECP2, GNA14, PALMD, SUPT20H, MYOF, LAMB3, OTUD1,
BRK1, GGA2, ZNF395, CBLB, EYA4, LURAP1, DGKQ, CBR1, ACTG1, PCSK6, IL10RB, BCL6, NEDD9, MTR, UNC79, LBP, PARP12, APH1B, SLC12A7, MBNL1, PWWP2B, PHKA1, SH2B1, UBTF, ITCH,
KMT2E, TTBK2, ZNF438, NOD1, ABL1, RSRP1, ELAC1, RAB5B, TPPP, SDK2, UTRN, DGKH, MYLIP, SESN3, ESYT2, EMSY, SGSM2, CIC, ANP32A, SP100, RYBP, PGM5, SPTBN1, ADAMTS19, ICE1,
TPM1, MDGA1, PBX1, ZNF516, TMEM150A, GLIS2, SLC66A3, COQ2, AGRN, NAA16, PRPF39, USP11, WASHC2C, GIGYF2, CACHD1, FBXO10, ASAP3, HP1BP3, LUC7L, SNTB2, VAMP4, SNX21, ATXN1L, ZFR, NF2,
PDGFD, N4BP1, OXR1, CPQ, ACADL, SOCS7, MOB1A, SVIL, XAF1, RBBP9, TMBIM1, MAP2, RUNX1, ADD3, FAT4, NRBP2, TLR3, NEK7, CTDSP2, SCMH1, IL6ST, STON2, KIFBP, IFI27L2, KLF3,
RAB27A, AMOT, GNG12, RARG, ZDHHC17, SLC12A2, ZNF638, ZBTB4, PDE7A, SLC45A4, THBS1, SLC12A4, FARP1, HYAL1, DNAH11, ARL5A, NEDD4L, TEAD1, GPRC5A, PKP4, PARP14, TTC28, SEMA5A, LIFR, NUMA1,
NPHP3, NUMBL, IFT172, FAM110C, TPCN2, CDC37L1, AOPEP, HOOK3, MAP2K1, NAE1, CCN1, SAV1, ATL3, TNS1, PTPRF, KIDINS220, COL3A1, LGALS3BP, TLN1, PLEKHA7, TSPAN7, NBL1, FAM3C, FZD3, HIVEP2,
TPBG, LAMA3, RSBN1L, RFNG, ZNF639, MAST4, ZNF609, ESYT1, ANXA6, BTG2, ANXA2, SRPK2, EPB41L1, DICER1, MSL1, MTUS1, SLCO2B1, GLG1, TRERF1, TRIP12, HK1, FZD2, DTNBP1, GPRC5C, MITD1,
ARMCX6, TCF7L2, RBM5, WDFY3, EYA1, NRBP1, SLC35F5, USP6NL, PHOSPHO1, ZSWIM6, ADGRG2, COL4A2, REEP5, DDIT4L, HGSNAT, IGSF10, ZSCAN12, STXBP4, SNX2, GNAI2, DOCK8, PTOV1, ATP8B2, PNRC2, INAFM2,
NT5C2, NET1, P2RY1, TRIM21, CDC50B, GYS1, SMIM14, NXF1, MAN1A2, ACSL4, SUSD4, CCPG1, NLGN2, CDK10, SLC6A8, B4GALT4, FLYWCH1, ISL2, SMAD3, ZCCHC2, CUEDC1, ZNF652, SRGAP3, ADAMTS10, ZNF827,
XXYLT1, XRN1, SLC44A2, LAMP1, FOXO1, ASH1L, LDLRAD4, NT5E, CDADC1, TGFB3, RAB27B, STAT2, PPM1K, MAPK8IP3, PPP2R3A, ARHGAP32, MYADM, TMEM252, EZH1, ZNF219, GRN, PXDC1, SYNPO, SDHA, TMEM127,
SYNM, EVI5L, SAMD9L, ANXA1, LTBP3, IFNLR1, GPR146, S100PBP, XBP1, ZBTB38, ANXA7, EFS, ATP8A1, CHAMP1, MTSS2, RGMA, MLLT3, ATP6V1A, MAN2A2, UCP2, CLEC11A, PRRC2B, CALM2, ENAH, PTPN14,
ALCAM, AMPD3, PHF6, PCLO, KCTD10, SFXN3, BMP6, ZFP36L1, ZC3H12C, POLR3GL, SNAI2, ARID1B, MOB3C, IVD, TOM1L2, TAX1BP1, FYCO1, ELMO3, IKZF4, SLC27A1, MATN4, AP1G1, CAPNS1, COL6A1, BRD10,
CACYBP, EPHB6, ADAR, FAM168A, MAP4K3, LAMB1, IRS1, MYL6, FGF9, FUNDC1, CPNE3, SLC2A12, SCAI, IRS2, KAT6B, NFAT5, MEGF8, HOMER3, FOXN3, POLD3, STARD5, ISOC1, IGSF3, TRAFD1, AMOTL1,
PLXNB1, ZHX3, AP2B1, EIF2AK2, COL7A1, DENND1A, PLOD2, HMCES, VSTM5, FBXO11, PXN, FAM53B, DYNC1LI2, CRKL, MOB3B, CDON, IL13RA1, LOX, OCIAD2, PCGF2, RRAS, MTPN, MAN2A1, OSBPL6, CLDN1,
TLCD3A, SPECC1L, RBM33, PNISR, KIF16B, PINK1, CUX1, PJA2, TCF25, EGLN2, NBEAL1, P4HA3, KLHL24, GNS, ARHGEF5, SLC30A4, MBOAT2, CTDSP1, MGAT3, RRBP1, SUSD6, CDKN1B, PTAR1, AGO1, FAT2,
LRATD2, KCNH1, DGKA, RNF130, PARP9, CASKIN2, AGL, LIMA1, ASAH1, FRAS1, LRP5, RCCD1, SPOCK2, PHACTR2, ZNF740, TMEM131, WFIKKN2, PLXNA1, TMEM65, TRIM3, RIGI, OSBPL10, HSPG2, PNRC1, DAG1,
STOX2, DSTYK, ST3GAL2, SETD7, CIRBP, FAT3, ARFIP2, MOCOS, CNN2

Decreased expression (765):
AADAT, ABCB5, ABCC1, ABCC2, ACO1, ACO2, ACOX1, ACOXL, ACP4, ACSM4, ACTN3, ACY3, ADAD2, ADAM18, ADAMTS7, ADM2, AGTR2, AGXT2, ALDH1L2, ALKAL2, ALOX12B, ALPI, ALPL, ALX4, AMBN,
AMER3, AMTN, ANKAR, ANO2, ANO9, APBA2, APELA, APOA4, APOA5, APOD, AREG, ARID3C, ARL6, ARMH2, ASB17, ASB9, ASCL5, ASPDH, ASZ1, ATOH7, ATP1B2, ATP1B4, ATP2A1, ATP2B2, ATP2B4,
ATP6V0A1, ATP6V0A4, AVP, B4GALNT1, B4GALNT3, BCL2L15, BCOR, BHLHE23, BPIFA3, BPIFB2, BPIFB3, BPIFB4, C10orf105, C10orf120, C11orf97, C12orf43, C13orf42, C1orf232, C1orf94, C1QL1, C1QL2, C1QTNF6, C6orf163, CA1, CA10,
CA12, CA3, CA6, CABP2, CALCOCO2, CALCR, CAMKV, CANT1, CARMIL3, CBLN2, CCDC154, CCDC177, CCDC178, CCDC180, CCDC185, CCDC187, CCER1, CCER2, CCKAR, CCNB3, CCR10, CCR2, CD207, CD5L, CD72,
CD74, CDC20, CDH15, CDH23, CDHR4, CDKN1C, CDKN2B, CDR2, CDX4, CEACAM20, CENPF, CEP162, CES3, CES4A, CFAP107, CFAP221, CFAP44, CFAP95, CGA, CGNL1, CHIT1, CHML, CHRDL2, CHRM5, CHRNA4,
CHRNA6, CHRNB4, CHST1, CHST4, CHST7, CIB1, CIDEC, CILP, CIROZ, CKMT2, CLCN1, CLDN16, CLDN18, CLDN2, CLEC3A, CLEC4F, CLGN, CLIP3, CMA1, CNTN6, CNTNAP1, COL11A1, COL5A3, COL9A2, COLEC11,
COP1, COX6A2, CPM, CPS1, CRHR2, CRYGB, CRYGS, CST11, CST8, CXCL13, CYBRD1, CYP11B2, CYP24A1, CYP51A1, DAAM2, DAGLA, DEFB115, DEFB123, DEFB126, DEFB128, DEFB129, DEFB130B, DERL3, DHH, DHRS2,
DHRS7C, DKK4, DLK1, DLX2, DMBX1, DMKN, DMPK, DMRT1, DMRTC2, DNAAF6, DNAH1, DNAH2, DNAJC6, DNASE2B, DPPA5, DRD1, DRD2, DSPP, DUSP29, E2F7, EDN3, EFCAB3, EFHD1, EFNB3, EHD1,
EIF2B5, EIF4E2, EIF6, ELOVL2, ENPP7, EPB41L4B, EPO, EPOP, EPPIN, ERBB2, ERICH6B, ESRRB, ESRRG, ETV2, FAM151A, FAM20C, FAM227B, FAM43B, FANCA, FCER1A, FCMR, FCN1, FEV, FEZF2, FGA,
FGB, FGF19, FGF3, FGF4, FIBCD1, FLNB, FOXD4, FOXE3, FOXP4, FXYD7, G6PC2, GABRR3, GADD45B, GALNT18, GALP, GBGT1, GBX1, GBX2, GCGR, GCNT4, GDF2, GDPD5, GFRAL, GHRH, GHRHR,
GIMD1, GIP, GLB1, GLRA1, GLT6D1, GML, GOT1L1, GPNMB, GPR101, GPR142, GPR17, GPR179, GPR6, GPRC6A, GRIFIN, GRM2, GRP, GSC2, GSG1L2, GSX1, GTF2A1L, GTSE1, GYS2, H2AX, HAND1,
HAO2, HBE1, HBZ, HCN1, HCRT, HESX1, HHIP, HHIPL1, HHLA1, HIGD1C, HJV, HLA-DMB, HLA-DQA1, HMGB4, HMOX1, HNF1A, HNF4G, HOXB13, HOXC12, HOXC8, HOXD13, HPCA, HRH4, HS3ST5, HSD17B14,
HSD17B3, HSD3B1, HTR1A, HTR3A, HYOU1, ICAM1, IDO2, IGF1, IGF2, IGFBP6, IGSF1, IL11RA, IL2RB, IL31, IL31RA, IL36G, IL5RA, IL9, INA, ING1, IRGC, ITGA2, ITGA7, ITIH4, IZUMO1,
KASH5, KCNA10, KCNC1, KCNC2, KCNC4, KCNF1, KCNG1, KCNH3, KCNIP3, KCNK13, KCNK18, KCNK3, KCNQ2, KCNT1, KCTD14, KIF26A, KIF5A, KLHDC7B, KLHL40, KLK12, KLK14, KLK15, KLK4, KLK9, KNL1,
KRT1, KRT10, KRT16, KRT27, KRT39, KRT73, KRT77, KRT78, KRT80, KRT84, KRTAP16-1, KRTAP3-1, KRTAP8-1, LACTBL1, LCN10, LCN6, LCN8, LCN9, LDHC, LHFPL2, LHPP, LIPI, LMOD2, LOC105378220, LONRF3,
LRCOL1, LRRC15, LRRC30, LRRC42, LRRC43, LRRC52, LRRC72, LRRK2, LRRN4, LXN, LY6G5C, LY6G6C, LYPD2, LYPD3, LYPD6, MAD1L1, MAEL, MAP2K6, MAP3K6, MAP6, MAPT, MARCHF11, MARCKSL1, MAT1A, MBL2,
MEI1, MELK, MELTF, MEOX1, MEP1A, MESP1, MFAP5, MINAR1, MINDY4, MINDY4B, MIXL1, MLC1, MNX1, MOV10L1, MRC1, MRGPRD, MROH7, MROH9, MRPL38, MRPS7, MTMR7, MUC13, MUC17, MUC7, MYBPC3,
MYBPHL, MYH7B, MYL2, MYL4, MYL7, MYO18B, MYO1A, MYOCOS, MYOD1, MYOM2, MYOM3, MYOT, MYOZ3, MYRF, MYRIP, NANOS3, NCAPG, NEB, NECAB2, NEFH, NEK2, NES, NETO1, NEUROG2, NEUROG3,
NFILZ, NHLH1, NHLH2, NID1, NIPAL4, NKAIN1, NKD2, NKX1-1, NKX2-1, NKX2-3, NKX2-5, NLRP14, NLRP6, NMS, NOPCHAP1, NOTO, NPAS1, NPAS2, NPPC, NPTX1, NPTX2, NPW, NRARP, NRSN2, NRXN2,
NSMCE1, NT5C1A, NTRK1, NTS, NTSR1, NXF3, NXPH2, OBSCN, OC90, OMP, OOSP2, OPN4, OR51T1, OR5C1, ORM1, OTOGL, OTOP2, OTOR, OXCT1, PACSIN2, PADI2, PADI6, PAH, PAPPA, PAQR7,
PARP16, PAX7, PCBP4, PCDH10, PCDH11X, PCP4L1, PDC, PDE6C, PDGFB, PDHX, PDIA2, PHGR1, PHOX2B, PI16, PIEZO1, PIF1, PINLYP, PKD1L3, PLA2G10, PLA2G12B, PLA2G2A, PLA2G2F, PLA2G4E, PLAC1, PLAGL1,
PLB1, PLK1, PMCH, PNLIP, PNMA8A, PNPLA1, POC1A, POMC, PON1, POU4F2, PPFIA2, PPIF, PPM1E, PPY, PRC1, PRDM13, PRDM14, PRDX3, PRG4, PRLH, PRLHR, PRNP, PROCR, PRODH, PRRT4,
PRSS51, PRSS54, PSD2, PSMA4, PSORS1C2, PTDSS2, PTH2, PTRH1, PTX4, R3HDML, RARRES1, RASAL1, RASD2, RASGRF1, RBFOX3, RBP3, RD3, REG4, RERGL, RETNLB, RHPN1, RIT2, RLN3, RND1, RPP25,
RSPH6A, RSPO3, RSPO4, RTN4RL2, RTP1, S100A16, S100A9, S1PR1, SAA4, SACK1F, SACK1G, SALL3, SBSN, SCARB1, SCGN, SCIN, SCLY, SCN10A, SCPPPQ1, SCTR, SDR42E2, SEMA4G, SEPTIN12, SERPINB12, SERPIND1,
SESN2, SGSM1, SH3TC2, SHBG, SHISAL2A, SHOC1, SIRT1, SKOR2, SLC13A5, SLC16A1, SLC17A4, SLC17A5, SLC17A6, SLC18A2, SLC22A8, SLC25A41, SLC25A48, SLC28A1, SLC2A7, SLC30A3, SLC31A1, SLC34A3, SLC35B2, SLC35F4, SLC38A10,
SLC38A3, SLC45A3, SLC5A4, SLC6A11, SLC6A19, SLC7A5, SLC9C1, SMCP, SMIM18, SMIM32, SNCA, SNORC, SNTG2, SOAT2, SOHLH1, SOWAHA, SOX3, SPACA3, SPACA7, SPAG6, SPATA20, SPATA31F1, SPDL1, SPHK1, SPICP3,
SPINK13, SPINK6, SPINK7, SPMIP5, SPMIP9, SPP1, SPPL2C, SPRN, SPZ1, SRARP, SRD5A2, SRXN1, SST, SSTR5, ST8SIA5, STK33, SUN5, SURF4, SUSD2, SYCN, SYT10, SYT2, SYT4, SYT7, SYT8,
TAAR1, TAF7L, TAFA3, TANGO2, TBC1D17, TBPL2, TBX10, TBX19, TBX20, TBXT, TCEAL7, TCFL5, TDG, TDP1, TECRL, TECTB, TEKT4, TEX29, TEX36, TFAP2E, TFDP1, TGFB2, THSD7B, THY1, TIMP3,
TKT, TLDC2, TLE7, TLR8, TLX2, TLX3, TM4SF19, TMCO5A, TMEM114, TMEM18, TMEM200B, TMEM210, TMEM232, TMEM270, TMEM86A, TMEM89, TMPRSS11D, TMPRSS6, TMSB15A, TNFRSF10B, TNNI1, TNRC18, TNXB, TOPAZ1, TPPP2,
TPPP3, TREH, TRIB3, TRIM37, TRIM54, TRIM65, TRIM67, TRPC5OS, TRPV5, TTC23L, TTC34, TUBB6, TYRP1, UBXN10, UCN, UNCX, USH1C, USP53, UTF1, VARS1, VAT1L, VIP, VNN1, VPS13A, VWA7,
VWCE, VWDE, WDR59, WIPI1, WNT10A, WNT10B, WNT8B, XKR6, XKR7, ZDBF2, ZNF423, ZNF804A, ZNRF4, ZP1, ZSCAN10
